Pazopanib
Homo sapiens, Enrichr library LINCS L1000 Chem Pert Consensus Sigs

Set type: genes differentially expressed after treatment with a drug or compound
Resource: https://maayanlab.cloud/sigcom-lincs/#/Download

Up-regulated or higher (240):
TESC, CEBPG, PRPF4, ANO1, SPRY4, LAPTM5, VPREB1, PRKCB, SLC7A5, MTHFD2, TYMS, ACP1, DUSP6, TRIB3, SNX10, POSTN, PAK1IP1, DNAJC12, GALE, DUSP4, ENOPH1, CHAC1, GPR65, IL1B, SPATS2L,
STK39, LYPLA1, IER2, PNO1, RNF144A, MMD, DCLRE1C, GMDS, PHGDH, POLG2, PYCR1, ELF3, KRT19, DDIT3, IVNS1ABP, TTC19, MRPS18B, ASNS, PRNP, MTHFD1, MMP12, PSMG1, COMT, KLHL23, AKAP12,
CAMK2N1, HMGN4, EXOSC5, EIF5, SATB2, B4GALT6, FXYD5, PPARG, SRPX2, LMO4, LIF, HMGA1, RRM2, GRB10, PCNA, TMEM230, CXCL8, POLR2I, GINS1, TGFA, MTERF3, PRIM1, EIF5A, CSTA, PLAT,
HOMER1, VEGFA, PNMA2, GREM1, MLPH, F2R, PAICS, SRGN, ASPH, COG7, PSPH, GRK2, TM4SF1, WSB2, RBMX, RSL24D1, IL1A, FAM216A, TGIF1, CAD, TRIB2, SNRPB, STEAP1, LDB2, SHMT2,
GYPC, PLPP3, LCK, DNTT, TFPI2, PLAU, NPY, NXT1, HHEX, GNAS, EFHD2, ADO, SPRY2, IFITM3, BHLHE41, DKK1, PSAT1, RARRES1, RPN2, ALDH5A1, COL6A3, MRPS16, ATF4, XBP1, SKAP2,
ME2, SMAGP, EREG, TMEM38B, EIF4EBP1, ZNF32, ASAP2, STC2, ADORA2B, ANXA10, PDIA6, XPOT, FKBP11, NRIP1, TFF1, CTH, NT5E, CST7, UBE2E3, OLFML3, FERMT1, COL1A2, IFITM1, ODC1, MAP4K4,
NQO1, MRPS10, CYTL1, RFC2, GPX1, GCFC2, RPIA, PLAUR, ATRAID, AREG, SLC39A4, IGFBP4, SLCO1B3, HK2, PFN2, RAMP1, E2F5, CXCL1, ALDH1A2, CKAP4, RANBP1, DUS4L, ZSCAN18, LCP2, JADE2,
CCK, FEZ1, DDIT4, SLC7A11, ACP6, PTX3, SLC20A1, NKG7, FOSL1, ZNF586, SLC1A5, EDEM1, ECM1, ENG, CLEC11A, G0S2, MOCOS, MUC5AC, MAT2A, HOXA5, PDE4B, ADD3, ZFAND1, DHRS3, HMGB2,
EIF2S2, SERPINE2, CYBA, MDK, HPRT1, CEACAM6, RBBP8, PHLDA1, IER3, FJX1, RGS4, GNLY, CD69, TPBG, MPO, IGLL1, ITGA4, RAC2, CDKN2C, MYC, NETO2, LEF1, GALNT12, ACTN1, SYT1,
MYB, ST8SIA1, NR0B1, CD200, ALDH1A3, SORD, PCK2, CXCL3, SCNN1A, CBS, PLCB1, PDGFRA, COL6A2, CCNB1IP1, S100P

Down-regulated or lower (247):
PHACTR2, GABRE, HSPH1, MXD4, NDNF, KDM3A, FAT2, RPS4Y1, IDI1, GMPR, SYNE2, EXPH5, FBXL12, MTUS1, ZZEF1, LPIN1, SLC6A8, WDTC1, PFKFB2, ADCY9, ULK1, EPPK1, TXNIP, NEU1, CGA,
IRF8, RAB9A, CSRP1, AHNAK, TRIM29, RASL12, PDPK1, EPS8L2, PIK3IP1, GPC3, TOB1, ANOS1, PIAS1, CALCOCO1, GPNMB, CTSH, OPN3, SF3B1, HSPB8, DHCR24, SCPEP1, CTSZ, ZFAND6, DAAM1, HSPA8,
SERPING1, CLCA2, ARHGEF18, HMGCR, DRAM1, IP6K2, ILK, ALDH2, HOXC6, AK1, KCTD12, LAP3, BTBD3, TRIM22, ST6GALNAC2, AOPEP, HECA, IL18, TPPP3, NOTCH1, BTG2, RAI2, PDXDC1, GSTM3, MAF,
ABCF3, SLC46A3, SPP1, ABCA7, NXF1, TSC2, CADM1, CLN3, MAP7, NDRG1, SCD, SC5D, ROGDI, REC8, MATN2, NHERF1, PTGDS, ELOB, STAP1, PRODH, SLC2A6, SFTPC, PMP22, DDX3Y, HMGCS1,
FDPS, TLE4, IL32, BST2, TUFT1, ACKR3, CES1, SFTPB, NARF, TMT1A, MSRB1, ARHGAP17, DNAJB4, CTSA, CBLB, SCGB1A1, SECISBP2L, TMEM41B, NSDHL, BRD4, NR3C1, PALLD, ATP6V0E1, TCF7L1, NUDT9,
C4BPA, HBP1, SQLE, SGK1, PGGHG, ERG28, FAM53C, TUBB6, S100A10, KDM5D, GNA11, TM7SF2, PDCD4, DAB2, USP48, VAV3, FOXO4, FAM13B, ENAH, EIF1AY, CENPT, ENTPD4, MSMO1, NOTCH2, GRAMD2B,
KRT23, CYP51A1, INSIG1, RUFY3, JUND, SLC30A1, CLU, RGS13, SMTN, MBD2, MUC1, SLC25A44, SDHA, DCAF6, C3, HMOX1, DNAJB2, FOXO1, CLEC16A, FADS3, CUX1, AQP1, MFAP5, SCGN, OSR2,
LSS, DMD, GPX3, USP9X, JAG2, FILIP1L, PDZD2, RTN2, SIK1, SIDT2, STUB1, ACSL3, VAMP1, ARID4B, PILRB, PLXNC1, SELENOP, SERPINB7, DNAJA1, CASP7, KCTD9, CRYAB, PBXIP1, HMG20B, COBL,
HACD2, TUBA1A, HSPA1A, HMGN3, TMEM50A, KRT17, FGF9, TSPYL2, SLC34A2, PINK1, VPS13C, CDK19, DAPK1, S100A4, GSTA1, SEMA3C, IGSF3, BAG3, REEP1, MAFB, MAEA, NEFH, ATP6V0A1, FADS2, SACM1L,
ZNF185, STAP2, SLC26A2, CYTH1, KRT14, CALCA, DBI, MFHAS1, ATP6V1D, PELI1, DNAJB1, MSLN, ATG2A, PPL, DNAJA3, AHNAK2, HSPA4L, UCP2, SESN1, AACS, NCOA3, TUBA4A
